Organism: Homo sapiens
Source: Enrichr library LINCS L1000 Chem Pert Consensus Sigs
Set type: genes differentially expressed after treatment with a drug or compound
Resource: https://maayanlab.cloud/sigcom-lincs/#/Download

Up-regulated or higher (246):
SLC2A3, PDIA5, DCXR, OLFM4, ZIC1, TFR2, PSAT1, TCL1A, ITIH1, SOX10, TNNT1, ALOX5, TFF1, GPR17, GRIK2, PROM1, IL27RA, ALB, HOXB2, SLC16A6, CBS, UGDH, FOXO4, QPCT, CHD7,
PAN2, KAT2B, CD36, MMP7, ABCA2, IFIT3, ELOVL2, NUP85, BSPRY, COL5A2, CRYAB, NCAM1, PRPSAP1, TMSB15A, CLU, TSPAN5, KRT5, MXI1, NHERF1, F12, MYBL1, AZGP1, ARPC4, ESR1, SMAD1,
TOM1L1, STK10, SYT1, EMP3, KRAS, IFI6, ALDOB, CLDN4, GLA, PDCD4, LYN, SETD5, PDGFC, TOR1B, P4HTM, SORBS2, TPD52, SCGB1D2, MICAL2, KRT23, NR1D2, MDK, SNX10, HOXB6, UBQLN2,
SPINT2, LRRC8D, CYP1B1, SSB, ZBTB18, CAPN2, GPM6B, PLP2, PLAAT1, NR4A2, PON3, CX3CL1, CRABP1, GOLM1, ATP2B2, SCGB2A1, ACSL5, RNF43, STK26, TIMM22, CRABP2, LY6E, MX1, SCGB2A2, TTR,
WDR45B, WFDC2, TRIM9, CEACAM1, ADD3, XBP1, KRT14, PTPN3, NFATC3, BRD2, PEMT, ZBTB20, CLDN3, VTCN1, ARL4A, IFI44L, CACNA1A, PTN, RNF128, HLA-DOB, ACAT2, UCHL1, ID4, LOXL2, GSAP,
TBC1D9, LRRC17, PDE4A, PCSK1N, SMC1A, POLE3, NR3C1, SIRT3, OLIG2, UGT2B15, SOX9, PAGE4, SMC2, TNC, TRIM14, SERPINA4, RELN, PRKACB, ASNS, TMEM158, CDO1, RCAN1, PIP, GABRP, BEX1,
PHLDA1, TMPO, NCAN, CASK, HPN, SLC25A15, EFHD1, SLC5A6, GRIA2, XPNPEP1, NPDC1, SLC37A4, GLB1, MAMLD1, HBD, PCP4, LEF1, TF, SGCE, AREG, SLC26A2, SUPV3L1, KRT18, CA11, GLUD1,
ISG15, RBBP8, NDRG2, ORM1, ARHGEF9, PLAT, PRPF4, AKAP7, RAB14, TOR1A, TFPI, CDK16, PCLO, SALL1, PLPPR1, RCN1, KLRK1, GAD1, TFPI2, HDHD3, SLC25A13, MTMR1, DDX60, COBLL1, POSTN,
FSD1, ECI1, UGT2B28, SERPINA3, MAP4K3, GOLGA8A, UGT8, LTF, TM4SF4, SPRY2, CUEDC1, KCNJ16, ADH1A, CA2, BBX, PIN1, PILRB, GGH, ANPEP, CFB, IFIT1, NPTN, ENC1, SEMA5A, ATP2B1,
KLF2, GZMB, CD52, SCN3A, DSP, STAG2, BTG1, TAPBP, IFI35, PDGFRA, PEG10, TATDN2, CYP2C8, RGS4, IFIT5, SNAP25, FAM3C, SERPINA1, C4BPB, SLC38A1, CYP2E1

Down-regulated or lower (247):
GAB2, ATP2C2, NPAS2, PCNA, MUC5B, PGC, CXCL5, EAF2, IL18, KLHL20, C1R, TRIM36, UFC1, EIF1AY, ZNF544, DENND3, CYB5R3, AMPD3, TKTL1, KRT6A, ALDH1A3, MLF1, MAST4, TICAM1, LSM5,
PCSK1, ADM, CD163, S100A8, SERPINB2, SF3A2, DHRS9, FAT4, S100A14, BNC2, SCGB1A1, BMP6, DHCR24, ARHGAP32, KLK10, DYNLL1, RFTN1, CD99, PINLYP, RGS5, MAGEA6, CLEC2B, MYO1D, ANOS1, RPS25,
TSPYL5, CRCT1, EEF2, MMP10, STX1A, MID1IP1, STK38L, PTK6, GRK5, FGFR3, CR2, C1S, TNFAIP3, RUNX3, RASA1, EPHA3, FGD6, SPAG1, CEACAM5, AHNAK2, KIDINS220, VCAM1, COL15A1, PROCR, HSPD1,
DZIP1, CXCL6, ME1, NXN, SPRR2B, SERPINB5, RHCG, CCDC68, CLIC4, SNX7, HCLS1, GATA6, MTUS1, DHRS2, MMP3, COL14A1, RRAD, EPYC, COMP, TNFSF4, TMEM135, DNM1L, AKR1C2, TREM1, KLK8,
CRYBG1, HOPX, BGN, CTNND1, PTGER4, LTBP2, HSP90AA1, PITX1, SUMO3, PMEPA1, PRUNE2, PDE2A, ACKR3, VAPB, MAP7, DAPK1, EFEMP1, TSPAN8, PDPN, CORO1A, SEMA3F, SERPINB4, NOP53, ZW10, PPDPF,
TACC1, USP9Y, MN1, PIK3C2B, SELENOW, NDN, KCNJ15, MSLN, AEBP1, VWF, IARS2, MPZL2, AKR1B1, SCG2, CHST1, SERPINB3, TYRP1, MAB21L2, ALDOC, GM2A, STK17A, ALDOA, AKR1B10, CTSH, CAV1,
LIMCH1, C1QA, LAMB3, DRC9, CADM1, DAAM1, SELENOP, SFTPC, AKR7A2, MFAP4, ABHD6, AKR1C3, PDZD2, ALDH1A2, PLA2G2A, KBTBD11, SQLE, DLK1, SFTPA2, SLC39A8, FLRT2, PKP1, GCH1, CLDN10, TAX1BP3,
DDX3Y, BCL11B, SPRR1B, IL33R, FOXO1, IMPA2, AKR1C1, FABP5, RHOH, PI3, EIF4G1, FERMT1, STAR, PANK2, SPA17, FABP6, POPDC3, VAT1, LAPTM5, RET, SFRP4, CAV2, DOCK4, NCF2, SRPX2,
CSTA, HSPA8, KCTD12, SCEL, ARHGDIB, PTHLH, CSTB, S100A9, SPRR3, MAGEA3, HSPH1, EXOC1, S100P, RPL36, TPPP3, FTH1, ETS2, DUOX1, SLC25A6, SYNPO, EML1, MCOLN1, C7, KDM5D, IL1R2,
EGR2, C1QB, GLI2, UPK1B, SPAG6, KYNU, MSRB1, F3, THBD, MAGEA12, RGS13, GPNMB, CD1E, TCF21, EZR, MSMB, DHCR7, WWTR1, EPHB2, CXCL1, ADA, ICAM3

Gene list: Tranexamic-Acid
